Organism: Homo sapiens
Source: Harmonizome dataset LINCS L1000 CMAP CRISPR Knockout Consensus Signatures
Set type: gene perturbation
Association: gene-gene associations by differential expression of gene A following perturbation of gene B
Measurement: gene expression by L1000 assay

Increased expression (250):
GPX2, UCHL1, AKR1C3, LAMB1, LGR5, CALB1, NRCAM, E2F2, PRUNE2, SPINT2, KRT20, RNF128, GAB2, RTN2, IGFBP5, CHGB, AKR1B10, RGS5, NQO1, ASCL1, MELK, SRPX, LGALS3BP, MEN1, SLC7A1,
VLDLR, PRKDC, PAK1, SCNN1A, ANK2, NFASC, DES, ALDH3A1, SPINK1, CHD7, PFKM, MATN2, MAL, SVIL, CXCL5, SLC7A11, PLK1, SLC4A4, TPM2, SORL1, DLD, TNNC1, POSTN, KLHL41, PEG10,
CA12, TGFBR3, PCSK1N, EIF1AY, FZD5, SPON1, SCRIB, CDH17, KLK11, SLC39A4, TESC, MYH2, ASPH, TSPAN7, ATP1A2, RHOBTB1, ID4, LRP4, PLN, DZIP1, ZMIZ1, CDH1, ADAM10, APOD, KCNJ16,
CS, CHGA, PDE10A, RCAN1, EEF1A2, DMPK, TNNT1, CALCA, TYRP1, ABCC3, JAG2, CCN2, ME2, ADAMTS1, KBTBD11, PNMA2, PUF60, BCAT1, TLE4, B4GALT6, BHLHE41, COL15A1, CYB561, CREG1, FERMT1,
MLXIP, MTCL1, CKM, SULF1, PELI2, PITRM1, SORBS1, PCDH9, RPS4Y1, ERAP2, SCG5, DYNC1H1, SST, NID2, PCSK1, ZMYM2, HSPG2, SUCLA2, TSPAN8, TBC1D31, ATP10B, IARS2, ACTA2, PLEKHB1, COL4A6,
SPOCK2, PFKP, CIAPIN1, ME1, WNK1, IGLL1, NEFM, GTPBP4, AEBP1, MMP12, AGTPBP1, PLP1, MCAM, KDM5D, SNCA, PTPRZ1, SLC18A1, TIMM9, SFRP1, CNTN1, ACTG2, CPSF1, NOTCH3, PYGM, PDLIM3,
DPEP1, GAS1, PHKA1, ITGA6, MCCC1, AKR1C1, BOP1, CLNS1A, ITIH5, SRC, TNNI2, UBAP2, CRISPLD2, ACTA1, RASA4, OPN3, NRXN3, STK26, HEPH, LIMCH1, CEMIP, ANP32E, SPRY1, SEMA3B, MYL1,
DUOX2, DACT1, WWTR1, USH1C, NPR3, PPP1CC, TTN, ATP2A1, PRKCA, ARHGEF10, PTPRM, ARFGEF1, TRAK1, AKR1C2, YBX3, KLK6, AOC1, GOLGA3, UBR5, XPO7, NDRG1, AOC3, TNNI1, MYCBP2, MMP3,
EHBP1, LGALS4, LDB3, SLC7A5, PKD2, CDC42BPB, BST2, TRRAP, PEBP1, C7, CCDC91, FGFR1, MYOT, DMD, BTBD3, PMP2, KPNB1, UCP2, PGAP1, ATP2A2, MBOAT7, LRRN3, PLCB4, BCAT2, EPCAM,
SPINK4, DDHD2, DCHS1, TAOK3, INSM1, DCK, FABP7, WNT4, CCNB1, NSG1, ACSF2, MYL2, TRPC1, SFRP4, MMP1, MYL11, AKT3, MICU2, MGP, MUC13, NDRG4, DNAJC10, PTPN11, ATAD2, LHFPL6

Decreased expression (247):
EIF5A, C4BPA, MMP9, KRT5, S100A9, TMSB15A, CLU, CHI3L1, TMEM45A, TEX10, SERPINA1, SOX9, CP, NIBAN1, GABRP, CSTA, RNASE1, LY96, TYROBP, MAFB, RRAGD, IFITM3, S100A10, PIP, PLBD1,
FCER1G, S100A8, AQP9, SERPIND1, CYBB, FGF13, CD52, H2BC5, CD14, ST6GAL1, STEAP1, ADIRF, KRT19, PPP1R3C, MAGEA3, ANG, EMP3, ADH5, SAT1, TBC1D9, IFI30, MAOB, SPR, CD99, TPST2,
C1QA, CDO1, H2AC8, NPY1R, NUPR1, CKS2, CYP2C8, CES1, CD40, SC5D, ORM1, CEACAM6, GBA1LP, GSTO1, TSPAN4, GPX1, PUDP, CD163, PCSK6, HSD17B6, ASS1, SMURF2, APCS, ENPP1, GRB7,
KRT15, SLC39A8, P4HA1, ITIH3, ITIH1, TPBG, CPB2, TRAPPC3, CHST15, ISG15, ACOT9, RRAS2, RAB9A, MLPH, POLR2D, UGT2B28, LECT2, ADH1A, H1-2, IFT25, UGT2B4, BID, XIC, CAPG, DUSP3,
NANS, FUCA1, ICAM2, PRKCB, NRGN, SEPHS2, MT1E, SNRPG, LGALS1, C1QB, LSM5, IFITM2, EPAS1, NOTCH2NLA, SNRPB, SCAND1, KRT13, TMEM158, C1orf54, CYP4B1, C1orf115, CYP2E1, ATP5MG, TPSAB1, ZBTB20,
MS4A4A, BIRC2, GPNMB, TRIB3, PON3, SFN, TIMP1, TFAP2C, GUSBP3, CD9, H2BC9, KRT17, MAT1A, APMAP, C11orf71, SHROOM2, SLC6A14, AP1S2, SLC43A3, NTRK2, FGFR2, RNASE6, VSIG4, EVA1B, CEP57,
AHSG, UXT, RHOC, ACP5, NXT2, DSE, CYP27A1, TSPAN6, KLRB1, SAA4, HPR, NKX3-1, TSPO, S100A2, C2, SCGB2A1, CD300A, IFI6, ESR1, ATP8B1, AIF1, CYP3A7, F3, PLA2G7, RAB14,
TIMM8B, SECTM1, CCL4, IFI27, NHS, BTG3, CFHR2, MT1F, MRPL40, PEA15, SPINK5, CD83, IFI16, DPM1, CYP2C9, KMO, PEX11A, TM2D3, CCNB1IP1, WSB1, CRP, NCF2, ADH1C, BBX, DHCR24,
ZBTB38, IL6R, SAP30, GLIPR1, FGL1, FMO3, SH3BP4, CITED2, GUK1, TRIM2, NPC2, APOC2, IGSF6, CD63, GEMIN6, CYP3A4, HPX, CASP8, FDX1, YTHDF1, MAGEB2, ANXA5, TLR5, RPL26L1, STC2,
CLEC7A, ABHD6, BANP, PXDC1, PSMF1, RGS10, GUCY1A1, HABP2, CXCL10, PDE2A, ANGPTL3, RND3, BEX3, APOB, PRDX4, UGCG, PLK2, RETREG2, IL2RB, PFDN5, BAAT, KYNU

Set: MCCC2
methylcrotonoyl-CoA carboxylase 2 (beta). This gene encodes the small subunit of 3-methylcrotonyl-CoA carboxylase. This enzyme functions as a heterodimer and catalyzes the carboxylation of 3-methylcrotonyl-CoA to form 3-methylglutaconyl-CoA. Mutations in this gene are associated with 3-Methylcrotonylglycinuria, an autosomal recessive disorder of leucine catabolism. [provided by RefSeq, Jul 2008] (NCBI Entrez Gene Database, 64087)
Link: https://ncbi.nlm.nih.gov/gene/64087
